Set: NIPBL Mouse embryonic fibroblasts Mutant GSE64706
Species: Mus musculus
Database: Enrichr library RNA-Seq Disease Gene and Drug Signatures from GEO
Study: GSE64706
Set type: genes differentially expressed between conditions of a GEO RNA-seq study
Resource: http://www.ncbi.nlm.nih.gov/geo/

Up-regulated or higher (495):
Gm28635, Phldb1, Ube2d3, Ptpn23, Tagln, Gm28439, Rhoa, Wtap, Atp11a, mt-Nd1, Creb3l2, Dvl2, Tlcd2, Lamp1, Ctps1, Dennd10, Rps6, Rpl7, Zdhhc21, Pgghg, Erbin, Gm5644, Coro1c, Hspa5, Mrps5,
Limk2, Gm4866, Dlg5, Gm6100, Cd164, Crabp2, Eef1akmt2, Dnajc10, Cbl, Hnrnpl, Ak1, Gm45038, Calm1, Aff4, Pdap1, Ncoa5, Scarb2, Arl1, Utp18, Usp36, Akap13, Tomm20, Lrp1, Ptpn9, Rab8a,
Gm17131, Usp7, Wapl, Rps16, Pkm, Mamdc2, Mc1r, Gm12439, Mmp14, Ddx3x, Mecom, Mpv17, Jup, Copg1, Mrps14, Arhgef17, Col1a1, Cox7a2, Exoc5, 9130230L23Rik, Cd81, Rptor, Rpl4, Nbea, Dennd2a,
Ehmt2, Hdlbp, Ifitm10, Pef1, Slc38a6, Id3, Scd2, Prdx1, Atp6-ps, Eef1d, Glo1, Btbd1, Dtx2, Srp54a, Tnc, Ckap2, Dhx30, Ranbp2, Ptprs, Gm10382, H4c8, Pcbp2, Kif3c, Ctnnb1, 2410002F23Rik,
Dazap1, Rcbtb1, Sparc, Gm5879, Ccn2, Gad2, Sh3pxd2a, Pigk, AU022252, Abhd18, Anxa2, Eed, Csnk1d, Ctf2, Rpl10, Lars2, Zbtb8os, Furin, Ahnak, Akt1, Rmi2, Ccbe1, Eif4g2, Sec61a1, Numbl,
Pttg1ip, Gm10221, Safb, Pdzrn3, Myo10, Map1a, Ptbp1, mt-Cytb, Scd1, Ctcfl, Timp1, Bcl9l, Rpn1, Mpnd, Pex5, Nucks1, Susd6, Atg9a, Mta2, Spry2, Eif4a2, Fhip1b, Wdr5, Map4, Lhx9,
Pawr, Nmd3, Gpn1, Rpn2, Terf2ip, Comt, Rb1cc1, Mfn2, Eno1, Kdm4a, Nkain1, Rtl1, Rrm1, Timp2, Cxcl12, Arhgap1, Olfml3, Serpinc1, Ikbkb, Noct, Hspa8, Dynll1, Dvl3, Ubr2, Ppp1r18,
Vmp1, Col3a1, Chek2, mt-Nd2, Gm10275, Rbms2, Sra1, Srsf5, Myo1c, Morf4l1, Mtmr3, Acer1, Tbc1d2, Hspa9, mt-Co2, Fmnl3, Fbln2, Hsp90aa1, Tmem234, Pacs2, App, Flnb, Csnk1g3, Capzb, Taf1d,
Gm10222, Nap1l1, Styx-ps, Tor1aip2, Ptp4a2, Sap18, Rasa4, Adnp2, Dnmt3a, Ccnb2-ps, Csnk1a1, Nopchap1, Snn, Tcf4, Rabggtb, Adam19, Sf3b5, Zfp266, Xrn1, mt-Atp8, Rcc2, F3, Slc25a3, Lamb1, Lpp,
Hyou1, Anp32b-ps1, Gm37515, Otud7b, Fkbp3, Gtf2b, Col5a2, Zscan26, Pgam1, Zfp148, Gsta3, Unc5c, Mdn1, Tsc22d2, Rab14, Rc3h2, Spin1, Gigyf2, S100a4, Coa7, Ehbp1l1, Gtf2a1, Cmtm4, Nr2c2, Ndufa13,
Ubr5, Stat5a, Lman2l, Gm5526, 2810039B14Rik, Ssr1, Btf3, Mrps34, AI314180, Vdac2, Kif1b, Lgals1, Rpl10a, Gpi1, Tsc22d1, Ankrd13a, Rps28, Spring1, Col18a1, Arhgef40, Glipr1, Senp2, Igf2bp1, Plk2, Bzw1,
Nop58, Cplx2, Rps3, Trim2, mt-Co1, Amotl1, Macf1, Rad1, Rps8, Csf3r, Serp1, Abcf1, Ncoa4, Mgp, Afap1, Lrrc58, Map2k1, Gm28437, Acad9, Rtn3, Pan3, Arf4, Rassf1, Snrpb, Serpinf1,
Atp9b, Eef1b2, Vcl, Ctsa, Niban2, H4c16, Mfge8, Gcn1, Trmt1, AW209491, Orc4, Rlim, Kmt2b, Vim, Hoga1, Tnfrsf10b, Dctn4, GM9864, Fus, Nme2, Exosc8, Agk, Eif4g3, Tcf12, Ppox,
Naca, Ifnar2, Mylip, Phlda1, P4hb, Timm44, Gja1, Rflnb, Csnk1g1, Rplp2, Zfp518b, Rock2, Amot, Lrrc8c, Hoxa3, Plscr3, Pikfyve, Atp13a3, Sfswap, Eif2ak3, N4bp2l2, Gm44715, Sh3kbp1, Fstl1, Tmeff2,
Kif1a, Cd9, Palld, Ldb3, Cox5b, Enah, Stk10, Ankrd11, Phrf1, Nav1, Rpl13a, Efhd2, Rnd3, Myh9, Sqstm1, Mroh1, Rpl30, Thbs1, Nln, Ctdsp2, Pabpc1, Iscu, Stt3a, Eef1g, Tmem38b,
Nisch, Gm15032, Gatad2a, Tardbp, Cd320, Tlcd1, Rab6a, Wdr45, Anxa1, Gm44845, Galntl6, Ywhag, Rps27a, Hpcal1, Fam193a, Map2, Zcchc14, Adrb3, Deptor, Snx30, Brca2, Actb, Nek9, Nrbp1, Akap12,
Lmtk3, Cep170, Atxn7l1, 3300002I08Rik, Traf4, Atf7, Rtn4, Col12a1, Srrm2, Emilin1, Mast4, Rps20, Mmachc, Arpc1b, Irf2bpl, Med13, Psma7, Hsp90ab1, Zfp101, Rab34, Rps18, Timp3, Smg9, Hexim1, Pi4kb,
Kbtbd2, Prrc2a, Gm6543, Prrg2, Arhgap5, Prr14, Gdi2, Gm9761, mt-Co3, Abce1, Ldha, Igfbp7, Grk1, Eef1a1, Tpt1, Emp1, Atf5, Uspl1, Dcph1, Copa, Rab21, Rpap3-ps2, C1qbp, Srp72, Inpp1,
Timm13, Srsf1, Rps19, Msn, Spaca6, Hes7, Utrn, Rack1, Amotl2, Mis18bp1, Gm12892, Wdr26, Chchd2, Gm17383, Eprs1, Fn1, Edem3, Serpine1, GM9747, Lasp1, Prodh2, Appl2, Ctnna1, Lin54, Tpm1,
Ppp2ca, Hnrnpll, Pitpna, Ap2a1, Strip1, Ftl1-ps1, Cttn, Adamts12, Inppl1, Cnbp, Inf2, Srsf11, Acta2, Nrp1, Trrap, Fkbp8, Setd5, Cwc25, Mical2, Pakap

Down-regulated or lower (497):
Ryk, Cars1, Rpl13, Zfp12, Rpl27a, Clta, Chuk, Baz1b, Myadm, Adamts10, Ppib, Snap23, Parva, Spag9, Cdc42bpa, Trak1, Tulp3, Gm10288, Ypel1, Dlc1, mt-Nd4, Rpl18a, Trim56, Lats2, Iqcb1,
Ankrd1, Kif1c, Ltbp2, Mllt1, Rpl36a, 4930431P19Rik, Snx1, Gan, Vps13d, Phb2, Bmal2, Dnajb4, Khdrbs1, Ppan, mt-Atp6, Mlec, Gm8956, Swi5, Kpna6, mt-Nd6, Zfp746, Nsa2, Sfxn3, Nuak1, Tmem87a,
Tmx1, Ckap5, 1810030O07Rik, 4931440P22Rik, Iars1, Tpm3, Kidins220, Nid1, Fbxw11, RP23-434H18, Col2a1, Surf2, Map4k4, Ttc39b, Atf7ip, Pip5k1c, Gtf3c1, Parp3, Sec23ip, Sfxn1, Minpp1, Trim7, Ube4b, Adam17, Flna,
Rpl7a, Chd4, Abhd17a, Chd7, Wwc2, Kazn, Trip12, Ilk, Sptbn1, Zfp532, Dab2ip, Gatad2b, Ran, Pdia3, Btg1, Cmas, Rps13, Zfp36l2, Eif3m, Rsf1, Arfgap2, Pip5k1a, Tmod3, Nxf1, Glud1,
Ddx24, Ccng2, Zfp345, Tulp4, Ugdh, Dstn, B4galt5, Ubap2l, Atp1a1, Usp24, Col5a1, Chd6, Pak2, Specc1l, Timm17b, Fosl2, Ppp4r1, Tor1aip1, Simc1, Calb1, Zfr, Ddx39b, Fance, Flrt2, Gm17509,
Phc2, Herc2, Trim3, Atrip, Ap1g1, Ncor2, Gng7, Tmed7, Loxl2, Nab2, Otud5, Brap, Eif4g1, Plscr1, Anp32b, Myl12a, Tppp3, Clasrp, Cox6c, A130051J06Rik, AW822252, Timmdc1, Samd4, mt-Nd5, Rrbp1,
Mmp19, Map1b, Sall2, Tctn1, Litaf, Rps3a2, Vps53, Nop56, Gm14494, Csrnp1, Brix1, Ythdc1, Pdcd7, Rps2, Qars1, Atp6v1b2, Crkl, Tcea1, Herc3, Nuak2, Lrrc3, Tomm70a, Ski, Arhgdib, Brms1,
Ufd1, Rps21, Ccnt1, Ssh2, Zfp444, Tcp1, Rpl10a-ps1, Runx1, Ccn1, Ddr2, Mrgprc2-ps, Sugp2, Fhl1, Mrpl15, Gm12715, Letm1, Aamp, Lox, Nrp2, Gpx1, Utp14a, Ccdc157, 2610008E11Rik, Stk40, Spib,
Capn2, Midn, Nbeal1, Tcirg1, Dnpep, Gm7935, Map1lc3b, Denr, RP23-145I16, Pdpk1, Immt, Srsf3, Bhlhe40, Irak2, Gm38356, Ip6k1, Zfp472, Pmepa1, Ttc28, Smarcb1, Atp6v0e2, Actr2, Ddx41, Ep400, Ptcd3,
Dynll2, Wipi2, Zcwpw1, Phospho2, Ppp1r12a, Tm9sf3, Kif5b, Rnf114, Csmd3, Cdk12, Dnm2, Pea15a, Myom2, Ccni, Cdr2, Slbp, Utp11, Adsl, Irf2bp2, Ppp2r1a, Lztr1, Grpel1, Zfp507, Arfgap3, Eif4a1,
Ccdc61, Prrx1, Zfp710, Eef2, Atrx, Matr3, Insr, GM13225, Ifrd1, Actr3, Rigi, Gtf2i, Eif4ebp2, Dusp5, Wdhd1, Pygb, Ipo4, Lats1, Snx7, Cul1, Gtpbp4, Ccnd1, Rnh1, Brd4, Gask1b,
Tnrc18, Polr3gl, Atp5f1b, Zbtb7b, GM10801, Dcbld2, Myof, Tusc3, Hspd1, Zfyve27, Jmjd1c, Clic1, Map3k20, Tle3, Celf1, Junb, Enc1, Fermt2, Birc6, BC100451, Alkbh5, Zfp207, Eif1, Rbm39, Srcap,
Fam171b, Pdlim7, Ctsl, Set, Slc9d1, Fip1l1, Abhd2, Gm9794, Tpr, Nktr, Smpd4, Dip2b, Adam28, Ppfia1, Grcc10, Rps11, Hsd17b14, Strn3, Ankrd12, Prdm11, Cpsf4, Ube2a, RP24-156K15, Ank, Aimp2,
Zc3hav1l, Dqx1, Gm7729, Prrc2c, Mief1, Ckap4, Ywhaz, S100a6, Vps4a, Cul4a, Rock1, Gm11407, Gmcl1, Kmt2d, Fbn1, Smurf2, Rps24, Mdh2, Mkln1, Ndufv1, Arid4b, Snrnp70, Kif13a, Tgfb3, Gars1,
Tsku, Gm38393, Sesn2, Cct2, Mllt11, Tgif1, Rbm33, Mcidas, Stk16, Kcmf1, Rpl5, Arl14ep, Mrfap1, Stat3, Sec24d, Smarce1, Ric1, Sem1, Peak1, Trak2, Mmp17, Prr11, Slc71a2, Stx5a, Wwtr1,
Mif, Psmc2, Gm15823, Rps29, Cgnl1, Arhgef4, Zfas1, Rab33b, Scaf1, Gtf2h2, Sympk, Rpl12, Ubb, Pnisr, Cript, Ephx1, Nsun2, Btbd3, Map3k14, Nup50, LHFP, Ubr1, Xpot, Phlpp1, Ppp4r3b,
Nedd4, Tmx3, GM10721, Gm42927, Flot2, Rps15a, Gnat1, Calu, Phldb2, Zdhhc16, Lsm2, Cops5, Pja2, Pros1, Appl1, Zfp451, Ubr4, Cdkn1a, Lepr, Herc1, Cebpb, Cald1, Cpa6, G3bp2, Clock,
Jph2, Dido1, GM10722, Bltp1, Arih2, Eif4b, Fgfr1, Nsd3, Cdk8, Zzef1, Mysm1, Slc45a4, Stk25, Nacc2, Fgd4, Cnn2, Ptms, Trib3, Kat7, Ntrk3, Brpf1, Carf, Plod1, Mcm7, Arhgef12,
Zfp512, Col1a2, Prkci, Tpm3-rs7, Znrf1, Dcaf12, Setbp1, Zfp318, Pdlim5, Ehd2, Ssr3, Gm17132, Tmem72, Mak16, Dnaaf5, Slc15a1, Atf4, Zmat3, Kctd10, Dnajc7, Bud31, Hmga2, Lrp10, Hbp1, Chd9,
Qrich1, Tmem245, Nfat5, Dennd2b, Psap, Usp19, Gm28438, H2-Q7, Lrrfip1, Gna11, Nucleolin, Golph3, Tspoap1, Med25, Dnajc5, Sdf4, Csnk1g2, Ampd2, Ddit3, Hnrnpu, Tnpo2, Crk
